# tremorine

Organism: Homo sapiens
Source: DSigDB
Evidence: expression signature from Connectivity Map microarrays

Up in HL60 cells (1):
LINC00273

Up in MCF7 cells (1):
APP
